Set: LJP007 MCF7 24H-amuvatinib-3.33
Species: Homo sapiens
Database: Enrichr library LINCS L1000 Chem Pert
Set type: genes differentially expressed after treatment with a drug or compound
Resource: https://clue.io/

Up-regulated or higher (27):
PIP5K1B, KRT23, GPX2, ANXA3, AZU1, S100P, SELENOP, SERPINB2, GGH, CLIC5, PCK2, DDIT4, LSM5, QPCT, BASP1, HLA-DQA1, CXCL12, CAMK2N1, H1-0, CXCL9, ANPEP, WT1, AREG, MS4A3, CA12,
CA1, IL32

Down-regulated or lower (32):
- PLBD1 (phospholipase B domain containing 1)
- RAD51C (RAD51 paralog C)
- PRKACB (protein kinase cAMP-activated catalytic subunit beta)
- FGFR2 (fibroblast growth factor receptor 2)
- KRT15 (keratin 15)
- DLC1 (DLC1 Rho GTPase activating protein)
- SFTPB (surfactant protein B)
- IL13RA2 (interleukin 13 receptor subunit alpha 2)
- POSTN (periostin)
- ATF5 (activating transcription factor 5)
- KCTD12 (potassium channel tetramerization domain containing 12)
- KLK11 (kallikrein related peptidase 11)
- MYOF (myoferlin)
- DICER1 (dicer 1, ribonuclease III)
- MECOM (MDS1 and EVI1 complex locus)
- GRWD1 (glutamate rich WD repeat containing 1)
- GLIPR1 (GLI pathogenesis related 1)
- EFEMP1 (EGF-like fibulin extracellular matrix protein 1)
- PMP22 (peripheral myelin protein 22)
- EPHA3 (EPH receptor A3)
- SRSF7 (serine and arginine rich splicing factor 7)
- LPL (lipoprotein lipase)
- TPSB2 (tryptase beta 2)
- SPINK1 (serine peptidase inhibitor Kazal type 1)
- SFTPA2 (surfactant protein A2)
- TPSAB1 (tryptase alpha/beta 1)
- MREG (melanoregulin)
- CD47 (CD47 molecule)
- IGKV4-1 (immunoglobulin kappa variable 4-1)
- PLEKHJ1 (pleckstrin homology domain containing J1)
- VCAN (versican)
- ENPP2 (ectonucleotide pyrophosphatase/phosphodiesterase 2)
